Gene set: Rpl11 Hematopoietic progenitor cells Loss GSE72537
Species: Mus musculus
Database: Enrichr library RNA-Seq Disease Gene and Drug Signatures from GEO
Study: GSE72537
Set type: genes differentially expressed between conditions of a GEO RNA-seq study
Resource: http://www.ncbi.nlm.nih.gov/geo/

Up-regulated or higher (498):
6820431F20Rik, AC149090, Actb, Actg1, Actr2, Actr3, Ahcy, Akap13, Akr1b1, Alas1, Aldh2, Aldoa, Ap2m1, Ap3s1, Apoe, Aprt, Arf1, Arf4, Arf6, Arhgdia, Arhgdib, Arid1a, Arid1b, Arpc1b, Arpc2,
Arpc4, Ass1, Atf4, Atp5f1a, Atp5f1b, Atp5f1c, Atp5f1d, Atp5mc1, Atp5pb, Atp6v0c, Atrx, AW822252, B2m, Samtor, Banf1, Baz1a, BC005537, Bnip3l, Bsg, Bzw2, Cacybp, Calb1, Calm1, Calm2, Calr,
Cap1, Capza2, Capzb, Cbfa2t3, Cbx3, Ccnd2, Ccng1, Ccnl1, Cct2, Cct5, Cct8, Cd24a, Cd34, Cd44, Cd47, Cd48, Cd81, Cdc42, Cdca7, Cdk2ap1, Cdk4, Cdk6, Cdkn1a, Celf2, Cers2,
Cfl1, Chchd2, Clec12a, Clic1, Clint1, Cmtm7, Cnbp, Coro1a, Cox5a, Cox8a, Coxfa4, Csnk1a1, Ctla2a, Ctsg, Cux1, Cyrib, Nopchap1, Dazap2, Ddost, Ddx3x, Ddx5, Dhx15, Dkc1, Dock10, Dstn,
Dusp1, Dut, Dynll1, Echs1, Eef1a1, Eef1b2, Eef1g, Eef2, Eif1, Eif2s1, Eif3e, Eif3f, Eif3i, Eif4a1, Eif4a2, Eif4e, Eif4g2, Eif4h, Eif5, Eif5a, Elane, Elavl1, Elf1, Emb, Eno1,
Etf1, Etfb, Etv6, Fabp5, Fam107b, Fkbp1a, Fli1, Flna, Fos, Fosb, Ftl1, Fundc2, Fut8, G3bp1, G6pc3, Gapdh, Gdf3, Glo1, Glrx3, Gm10123, Gm10175, Gm10240, Rps18-ps6, GM10800, Rps18-ps5,
GM11518, Gm12918, Gm13370, Gm13394, Gm15427, Gm15500, Gm15501, Naa12, Ubb-ps, GM20390, Gm29216, Gm2a, Rps7-ps3, Gm7336, Gm8355, Gm8730, Gm8797, Gm9625, Gmfg, Gnai2, Gnas, Gnb1, Gng5, Gpx1, Gsr,
Gstm1, Gsto1, H2-D1, H2-K1, H2-Q6, H2-Q7, H2az1, H3f3a, H3f3b, Hectd1, H13, Hmga1, Hmgn2, Hnrnpa0, Hnrnpa1, Hnrnpa2b1, Hnrnpa3, Hnrnpab, Hnrnpc, Hnrnpd, Hnrnpdl, Hnrnph1, Hnrnpk, Hnrnpl, Hp1bp3,
Hprt1, Hsp90aa1, Hsp90ab1, Hsp90b1, Hspa5, Hspa8, Hspd1, Ier2, Ifitm2, Ifitm3, Ifrd1, Igfbp4, Imp4, Ipo5, Irf2bp2, Itm2b, Jpt1, Jun, Junb, Jund, Khdrbs1, Klf2, Klf6, Krtcap2, Laptm5,
Larp1, Lcp1, Ldha, Lgals9, Limd2, Lmo2, Ly6c2, Ly6e, Macroh2a1, Man2b1, Manf, Mapkapk2, Maz, Mbnl1, Mcl1, Mdh1, Mdh2, Mef2c, Mif, Morf4l1, Mpo, Mrpl19, Mrps14, Ms4a3, mt-Atp6,
mt-Co1, mt-Co2, mt-Cytb, mt-Nd1, mt-Nd2, mt-Nd4, mt-Nd5, mt-Nd6, Mtdh, Muc13, Myb, Mybbp1a, Myc, Myl12b, Myl6, Nap1l1, Napsa, Ncor1, Nfkb1, Nhp2, Nip7, Nkg7, Nme2, Nop10, Nop56,
Nop58, Npm1, Nr4a1, Nucb1, Nucleolin, Oaz1, Odc1, Ostc, Oxct1, P4hb, Pa2g4, Pabpc1, Pbx1, Pcbp2, Pde4b, Pdia3, Pdia6, Pfn1, Pgam1, Pgk1, Pgls, Phgdh, Phkg1, Gpi1, Pim1,
Pkm, Plac8, Plek, Ppia, Ppif, Ppp1ca, Ppp1cb, Ppp2ca, Prdx1, Prdx6, Prex2, Prmt1, Prrc2c, Prtn3, Psat1, Psma1, Psma3, Psmb2, Psmb6, Psmb8, Psmd8, Psme2, Ptbp1, Ptbp3, Ptges3,
Ptma, Ptp4a1, Ptp4a2, Ptp4a3, Ptprcap, Rac1, Rac2, Rack1, Ramp1, Ran, Rap1b, Rbbp4, Rbm25, Rbm3, Rbm39, Rgcc, Rgs18, Rhoa, Rnaset2b, RP23-296K6, Rpl10, Rpl10-ps1, Rpl10-ps3, Rpl13, Rpl14,
Rpl15, Rpl15-ps3, Rpl17, Rpl18, Rpl18a, Rpl19, Rpl21, Rpl23, Rpl23a, Rpl24, Rpl26, Rpl28, Rpl28-ps1, Rpl3-ps1, Rpl30, Rpl32, Rpl35a, Rpl4, Rpl5, Rpl6, Rpl7, Rpl7a, Rpl8, Rpl9, Rplp0,
Rplp2, Rpn1, Rpn2, Rps10, Rps11, Rps13, Rps15, Rps15a, Rps17, Rps19, Rps2, Rps2-ps10, Rps26, Rps27l, Rps28, Rps3, Rps3a1, Rps4x, Rps5, Rps6, Rps6-ps4, Rps7, Rps9, Rpsa, Rpsa-ps10,
Rsl1d1, Rsu1, Rtn3, S100a11, Sdf2l1, Sec61a1, Selenow, Serbp1, Serf2, Serinc3, Serp1, Serpina3g, Set, Sfpq, Sfxn1, Sgip1, Sh3bgrl3, Slc25a3, Slc25a39, Slc25a4, Slc25a5, Slc3a2, Smc4, Snrpb, Snu13,
Snx5, Son, Spcs2, Sptssa, Srgn, Srm, Srrm2, Srsf11, Srsf2, Srsf3, Srsf5, Srsf6, Ssr1, Ssr2, Ssr4, Stmn1, Stox2, Sub1, Sumo2, Syngr2, Sypl1, Tacc1, Tagln2, Tardbp, Tax1bp1,
Trgc1, Tgfb1, Tle5, Tmbim6, Tmed10, Tmed2, Tmed5, Tmsb4x, Tomm6, Tor1aip1, Trp53, Tpm3, Tpm3-rs7, Tpt1, Tpt1-ps3, Tra2b, Tspan32, Tuba1b, Tuba4a, Txn1, Txnip, Uba52, Ubb, Ube2c, Ube2d3,
Ube2m, Ube2s, Ube2v1, Ucp2, Uqcrc1, Vamp5, Vapa, Vcp-rs, Vim, Wdr1, Wdr18, Ybx1, Ybx3, Ywhab, Ywhae, Ywhaq, Ywhaz, Zfand5, Zfp207, Zfp36, Zfp36l2, Zfp706, Zyx

Down-regulated or lower (498):
Scarb1, Nup107, Phb2, Anp32e, Aplp2, Stx2, Hjurp, Cnp, Upf1, Ppm1b, Hmgb3, Nptn, Psmd1, Orc1, Cd82, Prdx2, Rp9, Camsap2, Ccne1, Bola3, Rrm1, Arrb1, Necap2, Hsdl1, Ncapd2,
Sec61g, Slc39a7, Timeless, Tnfaip2, Vars1, Lpcat1, Ppp1r9b, E2f6, Rpl41, St3gal5, H2ac23, Ezr, Cad, Chaf1b, Tmem208, Nanog, Ahcyl, Tango2, Prkaa1, Epor, Smo, Stom, Ccna2, Dscc1, Optn,
Mcm4, Pip4k2c, Gm12191, B3galnt2, Crip2, Idh3a, Aqp1, Hemgn, Ftsj3, Rps23, Snrpd2, Sap18, Gm5148, Crat, Zbtb46, Snrpd1, Ndufa5, Rps26-ps1, Pfdn1, Ubc, Hsph1, mt-Co3, Eps15, Cdc6, Xrcc6,
Ryk, Mknk2, Uros, Nphs1, Ttll12, Trib2, Hk1, Pfkm, Comt, Dhrs4, Pomp, Slc25a21, Slc38a5, Msh6, Hmbs, Fignl1, Rps6ka4, Mkrn1, Pnp, Mcm6, Rgs10, Srrt, Gclc, Hnrnpm, Add2,
Svbp, Sart1, Fam234b, Sphk1, Ppm1g, Mcm5, Slc40a1, Rpa1, Ermap, Ttc7, Ube2g2, Ccr2, Cul4a, Brf1, Cebpzos, Parp1, Pik3r2, Nbn, Spire1, Cul1, Rhd, Snd1, Ap2a2, Tipin, Mfhas1,
Wdr38, Gmnn, Ncoa4, Neu3, Tars3, Csde1, Fads2, Mad1l1, Hba-a2, Rpl36-ps12, Htatsf1, Smc1a, Fech, Leprot, Macir, Shc1, Gstp1, Ssrp1, Dck, Rpl35, Cox7c-ps1, Ift140, Mybl2, Pnn, Rpl35rt,
Paqr9, Ampd3, Urod, Usp15, Hmgb2, Snrpf, Tspan8, Fanca, Rbmxl1, Prpf6, Ubqln1, Ccnf, Tlcd4, Rpl27a, Piezo1, Api5, Fcho1, Zmynd8, Slc16a10, Cox7c, Gm13237, Pklr, Nudt9, Stard10, Tdg,
Actn4, Rhag, Ndufb9, Chd1l, Gm10039, Fth1, Exoc1, Kcnn4, Cox17, Hdc, Rrm2, Epn1, Slc29a1, Arfgap2, Cbr1, Def8, Sppl2b, Ncapg2, Ppm1l, Kif20a, Atp7b, Bex3, Abcg4, Lyrm4, Trim37,
Uqcc2, Gm8420, Dnajb14, Eid1, Sod1, Wrn, Fn3krp, Rpl22l1, Cdt1, Paip1, Ndufb4, Phf5a, Dlat, Ca2, Hars1, Cenpa, Ap1b1, Ccnb1, Hmmr, Fbxo10, Mims2, Pole3, Clic4, Nmnat1, Blvrb,
Tapt1, Ublcp1, Hpn, Col5a1, Smad2, Ca1, Casp3, Amfr, Cela1, Mrpl41, Gstm5, GM20678, Hs6st1, Bms1, Rpl37rt, Ddx1, Casp6, Rpl13a, Ints5, C1qtnf12, Klhdc4, Isg20, Cep89, Sgpp1, Tnks2,
Erdr1x, Abca3, Dnaja3, Nasp, Ehd1, Spon2, Prss50, Txnrd2, Timmdc1, Ppp1ccb, Ank1, Apeh, Rps19-ps6, Ptdss2, Cnn3, Impdh2-ps, H2ac12, Glrx5, Ssbp3, Birc5, Vcl, Acp1, Klf3, Nxpe2, Ccne2,
Tspan33, Hdac2, Ncapg, Mthfd1l, Gm15950, Wdhd1, Gnat1, H2-T13, Gfi1b, Sart3, Sptb, Hebp1, Cox4i1, Uqcrq, Hba-a1, Dus1l, Fam162a, Ubtf, Pbdc1, Sun1, Ppp2r1b, Txnl1, Tcf3, Selenbp1, Mboat2,
Mrpl54, Zan, Abcf2, Snx1, Abcb6, Ppp1r16b, Vcp, Mgst3, Mrpl14, Abcb4, Tlk1, Dna2, Endod1, Trim59, Mfsd2b, Rfwd3, Ifrd2, Cenpv, Bola1, Arl4a, Cenph, Rpl3, Pbld2, Rfc4, Klf1,
Cyth3, Lig1, E2f4, Golm1, Rps20, Gtf2f1, Aldh1a7, Pla2g12a, Mtfr1, Uhrf1, Rpl36, Mst1r, Uap1, Mcm7, Acss1, Scd1, Mta2, Acss2, Scrn3, Tmc6, Sephs2, Lars2, Kdg4, Fads3, Net1,
Ephx2, Ndufaf2, Pcna, Chtf18, Mettl3, Ell2, Gins4, H2ac7, Chaf1a, Ndufa12, Sgo1, Slc11a2, Itga5, Ppox, Cldn13, Mrpl17, Vps35, Supt5, Slbp, Spta1, Osgepl1, Zbtb1, Nudt4, Prc1, Minpp1,
Prkab1, Rpl37a, Carm1, Khsrp, Calm3, Gm15459, Atp1b2, Psmd12, Pop5, Snrpe, Rpl35a-ps2, Rpl35a-ps3, Rpl35a-ps6, Rpl35a-ps4, Eloc, Fen1, Rps27, Afg3l1, Samd15, Stard7, Ctse, Tsnax, Clybl, Carhsp1, Rpl34, Atp5if1, Psip1, Atp5f1e,
Mid1, Bid, Strn4, Atp6v0e2, Asns, Trim6, Galnt10, Alad, Ncoa5, Fads1, Chmp7, Ssx2ip, Slc43a1, Srebf1, Pacsin2, Tmem14c, Cmc2, Ap2a1, Add1, Tbcd, Spag5, Rpl15-ps6, Retreg2, Gtf2a1, Ppih,
Mthfd1, Smim1, Tubb4b, Blvra, Mllt3, Txndc5, Abcb10, Rps29, Rrp1, Metap2, Mns1, Rmdn3, Bub1b, Gpsm2, Wdr81, Bag1, Ccnb2, Map4, Gm15645, Rpa2, Pdk1, Ubac1, H2ac25, Narf, Eif2ak1,
Tomm7, Eftud2, Gypa, Odad4, Mgll, Sag, Rpl11, Slc25a38, Klhl23, Cactin, Uqcr10, Rps18, Steap3, Ap1ar, Cyb5r3, Pold1, Sh2d4a, Sae1, E2f8, Uqcr11, Mki67, Mrps24, Gm10288, Rnf123, Kel,
Nup133, Slc66a2, Gm10243, Pithd1, Ap1g2, H2ac8, Lonp1, Mcm2, Recql4, Acat2, Gadd45gip1, Pigq, Lmna, Mcm10, HIST1H2AP, Pttg1, Fxn, Gm6563, Nek2, Prkar2b
